# CPC020 PC3 24H-digoxin-10.0

Organism: Homo sapiens
Source: Enrichr library LINCS L1000 Chem Pert
Set type: genes differentially expressed after treatment with a drug or compound
Resource: https://clue.io/

Up-regulated or higher (134):
- ABCA5 (ATP binding cassette subfamily A member 5)
- ABHD2 (abhydrolase domain containing 2, acylglycerol lipase)
- ABI2 (abl interactor 2)
- ADAMTS7 (ADAM metallopeptidase with thrombospondin type 1 motif 7)
- ADCYAP1 (adenylate cyclase activating polypeptide 1)
- AK2 (adenylate kinase 2)
- AMDHD2 (amidohydrolase domain containing 2)
- ANGPTL2 (angiopoietin like 2)
- ANKRD6 (ankyrin repeat domain 6)
- APOE (apolipoprotein E)
- APOO (apolipoprotein O)
- ARHGAP19 (Rho GTPase activating protein 19)
- ARHGAP22 (Rho GTPase activating protein 22)
- ARHGAP28 (Rho GTPase activating protein 28)
- ARHGAP33 (Rho GTPase activating protein 33)
- ARHGAP35 (Rho GTPase activating protein 35)
- ARID5B (AT-rich interaction domain 5B)
- ARRB2 (arrestin beta 2)
- ASIC2 (acid sensing ion channel subunit 2)
- ATG9A (autophagy related 9A)
- ATP1A1 (ATPase Na+/K+ transporting subunit alpha 1)
- ATP5MJ (ATP synthase membrane subunit j)
- ATP6V0E1 (ATPase H+ transporting V0 subunit e1)
- ATXN10 (ataxin 10)
- BAP1 (BRCA1 associated deubiquitinase 1)
- BIN1 (bridging integrator 1)
- BRS3 (bombesin receptor subtype 3)
- BRWD1 (bromodomain and WD repeat domain containing 1)
- CACNG4 (calcium voltage-gated channel auxiliary subunit gamma 4)
- CACNG5 (calcium voltage-gated channel auxiliary subunit gamma 5)
- CALU (calumenin)
- CAPN10 (calpain 10)
- CASP10 (caspase 10)
- CCDC22 (CCC complex scaffolding subunit CCDC22)
- CCDC81 (coiled-coil domain containing 81)
- CCHCR1 (coiled-coil alpha-helical rod protein 1)
- CD44 (CD44 molecule (IN blood group))
- CD6 (CD6 molecule)
- CDK10 (cyclin dependent kinase 10)
- CEACAM1 (CEA cell adhesion molecule 1)
- CEP104 (centrosomal protein 104)
- CERS4 (ceramide synthase 4)
- CETN1 (centrin 1)
- CHMP1B (charged multivesicular body protein 1B)
- CLDN14 (claudin 14)
- CNPY2 (canopy FGF signaling regulator 2)
- COL1A1 (collagen type I alpha 1 chain)
- CORO1A (coronin 1A)
- CREB3L1 (cAMP responsive element binding protein 3 like 1)
- CRLF3 (cytokine receptor like factor 3)
- CSNK2A1 (casein kinase 2 alpha 1)
- CTDP1 (CTD phosphatase 1)
- DCT (dopachrome tautomerase)
- DSG2 (desmoglein 2)
- ECEL1 (endothelin converting enzyme like 1)
- ECPAS (Ecm29 proteasome adaptor and scaffold)
- EDA (ectodysplasin A)
- EDNRA (endothelin receptor type A)
- EID1 (EP300 interacting inhibitor of differentiation 1)
- ELAVL1 (ELAV like RNA binding protein 1)
- ELN (elastin)
- EMC7 (ER membrane protein complex subunit 7)
- EN1 (engrailed homeobox 1)
- EVL (Enah/Vasp-like)
- FOXF1 (forkhead box F1)
- FRY (FRY microtubule binding protein)
- GCAT (glycine C-acetyltransferase)
- GLO1 (glyoxalase I)
- GOLGA1 (golgin A1)
- GPR107 (G protein-coupled receptor 107)
- GRIN2A (glutamate ionotropic receptor NMDA type subunit 2A)
- GULP1 (GULP PTB domain containing engulfment adaptor 1)
- HCG4B (HLA complex group 4B)
- HNF4G (hepatocyte nuclear factor 4 gamma)
- HOMER2 (homer scaffold protein 2)
- IGFALS (insulin like growth factor binding protein acid labile subunit)
- JPT2 (Jupiter microtubule associated homolog 2)
- KCNK1 (potassium two pore domain channel subfamily K member 1)
- KCNK10 (potassium two pore domain channel subfamily K member 10)
- KIF5C (kinesin family member 5C)
- KRT5 (keratin 5)
- LAMB4 (laminin subunit beta 4)
- MAP2K2 (mitogen-activated protein kinase kinase 2)
- MARK1 (microtubule affinity regulating kinase 1)
- MATR3 (matrin 3)
- MELK (maternal embryonic leucine zipper kinase)
- MMP11 (matrix metallopeptidase 11)
- MTMR2 (myotubularin related protein 2)
- MTMR7 (myotubularin related protein 7)
- MYL9 (myosin light chain 9)
- MYOZ2 (myozenin 2)
- NABP1 (nucleic acid binding protein 1)
- NCR3 (natural cytotoxicity triggering receptor 3)
- NOS3 (nitric oxide synthase 3)
- NOTCH1 (notch receptor 1)
- NSUN6 (NOP2/Sun RNA methyltransferase 6)
- ODAD2 (outer dynein arm docking complex subunit 2)
- OPRM1 (opioid receptor mu 1)
- PGRMC1 (progesterone receptor membrane component 1)
- PHC1 (polyhomeotic homolog 1)
- PHKB (phosphorylase kinase regulatory subunit beta)
- PKP3 (plakophilin 3)
- PNP (purine nucleoside phosphorylase)
- PSMA2 (proteasome 20S subunit alpha 2)
- PSME2 (proteasome activator subunit 2)
- PWP1 (PWP1 homolog, endonuclein)
- RAD50 (RAD50 double strand break repair protein)
- RPAIN (RPA interacting protein)
- RPL21 (ribosomal protein L21)
- RPL28 (ribosomal protein L28)
- RREB1 (ras responsive element binding protein 1)
- SAT1 (spermidine/spermine N1-acetyltransferase 1)
- SGF29 (SAGA complex associated factor 29)
- SIGLEC7 (sialic acid binding Ig like lectin 7)
- SLC26A1 (solute carrier family 26 member 1)
- SMC1A (structural maintenance of chromosomes 1A)
- SNX6 (sorting nexin 6)
- SOX11 (SRY-box transcription factor 11)
- SUB1 (SUB1 regulator of transcription)
- SYK (spleen associated tyrosine kinase)
- TAF1A (TATA-box binding protein associated factor, RNA polymerase I subunit A)
- TBXA2R (thromboxane A2 receptor)
- TCP10L3 (t-complex 10 like 3 (pseudogene))
- TGFB2 (transforming growth factor beta 2)
- TMT1A (thiol methyltransferase 1A)
- TNFSF18 (TNF superfamily member 18)
- TUBB2A (tubulin beta 2A class IIa)
- TXNRD2 (thioredoxin reductase 2)
- UBQLN2 (ubiquilin 2)
- VAV3 (vav guanine nucleotide exchange factor 3)
- ZC3H7B (zinc finger CCCH-type containing 7B)
- ZNF148 (zinc finger protein 148)
- ZNF512B (zinc finger protein 512B)
- ZNF91 (zinc finger protein 91)

Down-regulated or lower (98):
ART3, IQSEC3, MOG, IGFBP6, MAPKAPK2, RUVBL1, ADCK2, KIAA0509, FAM53B, GABPB1-IT1, SLF2, DMAC2, ADAM20, KDR, CENPC, FZD7, FGF2, EPRS1, ASPH, UTP25, RADX, TATDN2, CD33, FBP2, FER,
ANKRD12, LYRM1, DNAH3, COPB2, NRAS, DAG1, PLS1, ERGIC3, BLMH, CACNB2, CCDC144A, MVB12B, TRPV6, HIPK2, CEP97, AVPR1A, FKBPL, ABHD6, CANT1, APRT, B3GALT1, AMIGO2, GNB1, PLEKHH3, JMJD7,
RFX5, EFNA5, CLEC2B, NOC2L, CLN3, CD24, BNC2, CUL3, CD84, AMACR, CPNE6, CCNK, CAPN6, APEH, ABCG1, HNRNPL, RETREG2, H3C11, EML3, CRISP3, HK3, TRIM2, GABRP, EVA1B, CD81,
TERF2IP, NUP133, HBQ1, TMEM109, CNOT4, STX4, CLCN3, CDK7, ARPC5, SIRAL2, BHLHE40, FPR1, EIF3K, ALX3, EP300, RASA1, ANAPC5, CTSD, FZD9, LIPA, HAND2, CAT, SLC75A1
